Organism: Homo sapiens
Source: Enrichr library LINCS L1000 Chem Pert
Set type: genes differentially expressed after treatment with a drug or compound
Resource: https://clue.io/

Up-regulated or higher (140):
AASS, ABCA5, ABCA6, ABCD3, ACAA2, ACTL7A, ADCYAP1, ADH5, ADSS2, AGO2, AHR, AKR1B1, ANK1, APOE, ARHGAP33, ARL6IP1, ATP5F1D, ATP6V0A1, ATXN2L, C11orf71, CA4, CAPN10, CARMIL1, CCDC59, CCNB1,
CCR9, CD164, CD36, CD44, CDC40, CLN8, CMAS, COIL, COPZ1, CTF1, CYLD, CYP2E1, DCAF11, DDX31, DGCR11, DLEC1, DMP1, DTL, DTNA, DTX2, EPHX2, ESYT1, ETAA1, FBXO24, FFAR2,
FJX1, FOXC2, GUF1, HAVCR1, HDAC6, HEMK1, HFE, HIC2, HLF, HLTF, HMBS, HNF4G, HOMER2, HSPA1L, HUNK, HUS1, IFNGR1, IGF1R, IL12A, IL6ST, INVS, IPO9, IQGAP1, IRF5, ITCH,
ITGA8, ITGB1BP1, JPT2, KAT8, KCND3, KIF18B, KIR3DL1, KLHL26, KRT5, KRT6A, LAP3, LOC145678, MAPRE3, MATCAP2, MEST, MPP3, NFKBIB, NOX1, NOX4, NR0B1, NR0B2, NSUN6, OAT, OGT, PGGT1B,
PID1, PIK3R4, POU4F2, PPP1CA, PRCP, PXN, REEP5, RFC5, RNF34, SH3BP5, SLC27A3, SLC5A6, SMYD3, TADA3, TBC1D1, TFDP2, TG, UBQLN2, UTP14A, ZNF148, ZNF783, ZNF787, ZNF79, ZNF821, ZNF83,
ZNF862, ZNHIT1, ZNHIT2, ZNHIT3, ZNHIT6, ZP2, ZPBP, ZRSR2, ZSCAN12, ZSCAN18, ZSCAN2, ZSCAN5A, ZSWIM1, ZWILCH, ZYX

Down-regulated or lower (75):
- ABCC3 (ATP binding cassette subfamily C member 3)
- ACOX3 (acyl-CoA oxidase 3, pristanoyl)
- ACTG1 (actin gamma 1)
- ADCY2 (adenylate cyclase 2)
- ADGRB3 (adhesion G protein-coupled receptor B3)
- ADK (adenosine kinase)
- ADO (2-aminoethanethiol dioxygenase)
- AMACR (alpha-methylacyl-CoA racemase)
- ANGPT2 (angiopoietin 2)
- AP3S2 (adaptor related protein complex 3 subunit sigma 2)
- APEH (acylaminoacyl-peptide hydrolase)
- APOL5 (apolipoprotein L5)
- ARID3B (AT-rich interaction domain 3B)
- ASF1B (anti-silencing function 1B histone chaperone)
- ASGR2 (asialoglycoprotein receptor 2)
- ASIC2 (acid sensing ion channel subunit 2)
- ATF4 (activating transcription factor 4)
- ATG3 (autophagy related 3)
- ATP9A (ATPase phospholipid transporting 9A)
- ATXN7L1 (ataxin 7 like 1)
- BABAM2 (BRISC and BRCA1 A complex member 2)
- BCL2 (BCL2 apoptosis regulator)
- BLK (BLK proto-oncogene, Src family tyrosine kinase)
- CACNB1 (calcium voltage-gated channel auxiliary subunit beta 1)
- CAPRIN1 (cell cycle associated protein 1)
- CCDC93 (CCC complex scaffolding subunit CCDC93)
- CCN2 (cellular communication network factor 2)
- CCND3 (cyclin D3)
- CD6 (CD6 molecule)
- CDH11 (cadherin 11)
- CDK6 (cyclin dependent kinase 6)
- CDKL5 (cyclin dependent kinase like 5)
- CEP135 (centrosomal protein 135)
- CEP57 (centrosomal protein 57)
- CGREF1 (cell growth regulator with EF-hand domain 1)
- CHN1 (chimerin 1)
- CNTLN (centlein)
- CPS1 (carbamoyl-phosphate synthase 1)
- CPS1-IT1 (CPS1 intronic transcript 1)
- CRY2 (cryptochrome circadian regulator 2)
- CRYGC (crystallin gamma C)
- CSNK1D (casein kinase 1 delta)
- CTTN (cortactin)
- DAPK3 (death associated protein kinase 3)
- DDR2 (discoidin domain receptor tyrosine kinase 2)
- DENR (density regulated re-initiation and release factor)
- DEPDC5 (DEP domain containing 5, GATOR1 subcomplex subunit)
- DLK2 (delta like non-canonical Notch ligand 2)
- DPF2 (double PHD fingers 2)
- ECEL1 (endothelin converting enzyme like 1)
- EID1 (EP300 interacting inhibitor of differentiation 1)
- EML1 (EMAP like 1)
- ESRP2 (epithelial splicing regulatory protein 2)
- FAM135A (family with sequence similarity 135 member A)
- FERMT2 (FERM domain containing kindlin 2)
- FOXJ3 (forkhead box J3)
- FPGS (folylpolyglutamate synthase)
- GAP43 (growth associated protein 43)
- GRB10 (growth factor receptor bound protein 10)
- HCG4 (HLA complex group 4)
- IL13RA1 (interleukin 13 receptor subunit alpha 1)
- LOC100499177
- MBD2 (methyl-CpG binding domain protein 2)
- MYLK (myosin light chain kinase)
- NTRK2 (neurotrophic receptor tyrosine kinase 2)
- OPLAH (5-oxoprolinase, ATP-hydrolysing)
- PLK1 (polo like kinase 1)
- PUM2 (pumilio RNA binding family member 2)
- QTGAL (queuosine-tRNA galactosyltransferase)
- RAB11FIP2 (RAB11 family interacting protein 2)
- RFX5 (regulatory factor X5)
- RFXANK (regulatory factor X associated ankyrin containing protein)
- RLBP1 (retinaldehyde binding protein 1)
- SATB1 (SATB homeobox 1)
- TMCO1 (transmembrane and coiled-coil domains 1)

Gene list: CPC010 HEPG2 6H-BRD-K28916077-10.0
